Gene list: Affymetrix Hta Arrays Tumours GSE84776 1
Species: Homo sapiens
Database: Enrichr library RNAseq Automatic GEO Signatures Human
Study: GSE84776
Set type: genes differentially expressed between conditions of a GEO RNA-seq study

Up-regulated or higher (250):
NCAPH, TRMT6, ADAMTS12, MLLT11, KARS1, GPX2, MCM6, ACTL6A, ORC1, RUMY1, CORO1C, HEATR1, BUB1B, RAD51AP1, FSAF1, AP2M1, GMPS, JPT1, GPI, KIF4A, IGF2BP3, SNRPD3, RFC4, ADM, CIP2A,
HOXC9, ANLN, DTL, HK1, POSTN, KPNA2, S100A11, TET3, CHAF1A, BUB1, CKAP2L, CSE1L, USP39, COL5A2, KNTC1, DRG1, SDC1, H4C8, MTFR2, CCNB1, RAD21, MCM5, PPIA, SIPA1L2, TYMS,
SLC25A5, EXO1, COL3A1, CTHRC1, LDHA, PSMD7, NECTIN1, H2AZ1, LAD1, COL4A1, CRKL, NUSAP1, STON2, EXT1, RMI2, CBX2, TOPBP1, MAPRE1, GINS1, FN1, PDCD5, H2BC8, RALA, HNRNPAB, NLN,
TPI1, ATP1B3, KIF14, S100A10, ECT2, APOBEC3B, COL1A1, NCAPD2, GSTO1, ATAD2, MTCL1, NACC1, TUBA1B, C19orf48P, PLAU, ENO1, LUM, KIF26B, RAN, SMARCB1, CENPE, PLAGL2, HPRT1, CKAP5, MKI67,
CHEK1, EZH2, FAM89A, MTHFD1L, BEX3, PRKDC, HMGXB4, PRC1, KIF11, TPX2, MCM4, RAD51, CENPF, SLC16A1, JUP, S100A16, KIF20A, MARCKS, TTK, PATL1, PSMA2, DSC3, DNMT1, UHRF1, FYTTD1,
KIF18A, TUBA1C, DKC1, SULF1, CAD, RAP2B, RAB10, ILF2, UNG, FANCI, MELK, TP63, RSRC1, ASPM, CENPN, RANBP1, SF3B3, CDK1, KNL1, PTTG1, LMNB1, CTNNBIP1, CPSF3, MCM2, IGSF3,
PLOD2, RRM2, SMC4, PSMD2, CBX1, FBXO45, ERC1, GGH, XRCC6, DSG2, PSMC1P10, CYCS, TDO2, NDC80, CDC6, TPM4, H1-2, ZWINT, CCT3, FEN1, DEPDC1, TIMELESS, CCNA2, DNAJB11, DHX9,
UBE2C, YWHAG, DEPDC1B, PSMA7, CCN4, SKA3, VSNL1, AURKA, PDAP1, BMAL2, CKS2, ZNF185, PSMA4, NCBP2, DSP, KIF23, PSMD14, MRPL47, EIF4G1, ABCC1, CD109, VCAN, TUBB, HSPD1, LAPTM4B,
WDR43, MALSU1, YEATS2, INTS13, DSG3, KIF15, NEK2, RBM34, CLSPN, PGAM1, CDK4, CEP55, MCM7, RAB5IF, GPNMB, CASK, ANKRD22, FKBP4, FAP, VKORC1L1, CDC45, MCM10, PKP1, TOP2A, FGD6,
DLGAP5, DDX21, PCYT1A, NUF2, PDCD10, MCM8, CAMSAP2, RFWD3, NCAPG, RACGAP1, NRBP1, PKM, THBS2, DIAPH3, RRM1, CENPW, ARHGAP11A, NOP56, GAPDH, TICRR, SLC7A5, BIRC5, GJA1, PCNA, JAG1

Down-regulated or lower (250):
SPEF2, MTCO1P14, PRR4, BPIFB1, FHAD1, DIXDC1, SAXO2, ROPN1L, NME5, PI16, RP11-395C17.1, PLN, ESRRG, RGS22, AK7, CCDC180, CFAP161, COL28A1, AQP5, EBF1, FAM107B, TTC12, CFAP45, EFHB, FAM13C,
RFX3, FANK1, AZGP1, SBSPON, LCA5L, MLPH, MAK, ZNF487, TCN1, PGR, RP1, ANKRD42, APOD, FAM221A, VWA3B, PBOV1, SPAG6, CCDC170, CUBN, SLC12A2, DNAH9, AK9, NPHP1, SCGB3A1, PIGR,
ARMC3, PROM1, CR392000.1, SCGB2A1, ABCA6, SLC5A1, HMGCS2, TSGA10, CYP4V2, CDHR3, NDRG2, DNAH10, C9orf152, DES, CFAP299, NBEA, RIMS1, CAB39L, NR2F2, ACACB, FAM107A, RNLS, UBXN10, SNTN, LDLRAD1,
RSPH4A, CFAP263, CFAP53, SLC44A4, NPY5R, FMO5, MUC5AC, CDH12, ZNF19, MTURN, NWD1, SLC7A2, SYNPO2, LMNTD1, SH3BGRL2, TTC6, PTGFR, AC136289.1, RNF7P1, TFF3, WFDC6, CFAP91, MUC15, AMY2B, DNAH12,
CFAP47, CFAP300, PPIL6, DAW1, SPATA6, DRC3, HOATZ, DPY19L2, STMND1, CASQ2, ITPRID1, IL5RA, WDR49, SLFN13, ABCA10, SERPINB11, TSPAN8, PLEKHG7, DTHD1, LRGUK, ENKUR, CLMN, PRB3, DNAI3, NEK10,
CHST9, ABCA8, ANKRD45, MUC5B, BBOF1, NFIA, ALDH3B1, TCP11X2, CCL28, DNAI4, CCDC60, DMD, BBIP1, MDH1B, ZMAT1, BCAS1, CCDC181, CRACR2A, BPIFB2, DHRS9, FLACC1, ECT2L, CDR1, MS4A8, C11orf97,
CXXC4, CCDC81, SPATA18, ERICH3, KIF6, SPAG8, ENPP3, MAP3K19, CEP126, LYZ, ZBTB20, GRAMD2B, LRRIQ1, CYP2J2, DNAAF6, IQUB, DPY19L3, CYP4X1, AGBL2, ELAPOR1, FAM216B, C10orf67, RSPH1, PIK3R1, CCDC30,
RPL36AP55, CFAP44, DCDC1, PLEKHB1, SLPI, FOSB, MUC16, DNALI1, SORBS2, TTC21A, DNAH3, CFAP52, TOX3, C1orf141, AGBL4, CRYM, ODAD4, HSPD1P21, LPO, TCEAL2, TRMT9B, NKX3-1, HMGB3P5, TSPAN19, PARD3B,
CACNG6, VWA3A, ITIH5, TTLL9, SORBS1, CIMAP3, SMAD9, CFAP206, MSMB, RNF180, SLC4A8, AC007875.2, ODAD2, PRUNE2, SCARA5, TNFRSF19, PLEKHS1, PPP1R12B, TSPAN1, MYOC, DNAH7, NEK5, SYTL3, TC2N, CFAP70,
DRC1, SMIM14, DNAAF11, RP11-526I8.2, JADE1, BLK, DNAAF1, SYTL2, CDH19, ADGB, HYDIN, TMEM232, CFAP61, DNAI7, SLC22A4, SPATA17, WDR38, CFAP43, COL25A1, FRMPD2, ARMC2, SPAG17, C1orf87, DNAH6, NRAP
